Experiment: ZEB2 SHRNA H1 HUMAN GSE69618 DAY6 RNASEQ DOWN
Species: Homo sapiens
Database: ChEA3 benchmark signatures
Content: genes that go down after a single transcription factor is knocked out, knocked down or overexpressed (GEO study)

Genes (280):
AAK1, ACSL3, ACTA2, ACTB, ACTC1, ACTN2, ACTR3, ADAMTS1, ADGRL2, ALDOA, ALPK2, ANK3, ANKRD1, ANTXR2, AP5M1, ARHGAP42, ARPP19, ASB2, ASPH, ATP2A2, ATP5F1A, ATP5F1B, ATP5F1C, ATP5MC2, ATP5MC3,
ATP5PB, ATP5PO, BAMBI, BLOC1S6, BMP2, BMP5, BMP7, BMPER, BRINP2, BZW2, CADPS, CAMK2D, CAND1, CAPZA2, CBLN2, CBX5, CCDC141, CDK6, CHRM2, CLIC4, CMYA5, COL2A1, COX7B, COXFA4, CPEB4,
CREG1, CREM, CS, CSRP2, CTNNA3, CTTNBP2, CXADR, CYCS, CYSLTR2, DAB1, DDX17, DDX39B, DENND4C, DENND5B, DGKI, DIXDC1, DLAT, DNAJC13, DPY19L4, DSTN, DUSP6, DYRK2, EDNRA, EEF1A1, EID1,
EIF3E, EMP2, ENO3, EPHA7, ESRRG, ESYT1, ETV1, FBN2, FEM1B, FGF10, FIGN, FILIP1, FNIP2, FOCAD, FOXP1, FRMD4B, G3BP2, GAPDH, GHITM, GNAS, GNB4, GUCY1A1, HACD1, HDAC9, HIF1A,
HIPK3, HMCN1, HMGN3, HNRNPK, HSD17B12, HSPB1, ID3, ID4, IDE, ILDR2, INTS6L, ISL1, JAG1, JMJD1C, JPH2, KANK1, KCTD12, KDM6A, KLF12, KLHDC3, KRT18, KRT8, LDB3, LDHB, LHFPL2,
LIX1, LMO3, LMO7, LMOD1, LRATD2, LTBP1, MACF1, MALT1, MAT2A, MATR3, MEF2A, MEF2C, MEIS1, MIMS2, MMD, MORC4, MT-CO3, MTPN, MTRNR2L10, MTRNR2L8, MYBPC3, MYH6, MYL4, MYL6, MYL7,
MYL9, MYLK3, MYOCD, MYOM1, NAP1L1, NDUFS1, NEBL, NES, NEXN, NID2, NKX2-5, NNT, NREP, NUCKS1, NUDT4, OAZ2, OGT, OSBPL9, PAFAH1B2, PALLD, PALM2AKAP2, PBX1, PCDH7, PCDH9, PDE4DIP,
PDGFRA, PDLIM5, PDPK1, PFKP, PGK1, PHKB, PIP4P2, PKIA, PKM, PKP2, PLCG2, PLLP, PLN, PLS3, POPDC2, PPARGC1A, PPIA, PPP1CB, PPP1R12B, PPP1R3C, PPP2R3A, PRDX1, PTBP2, PTPRD, QKI,
RAD21, RAP2A, RBFOX2, RBM24, RCSD1, RELN, RGS4, RGS5, RIMBP3C, RMND5A, RPAP2, RYR2, SC5D, SELENOW, SEPTIN6, SEPTIN7, SH3GLB1, SLC16A1, SLC25A3, SLC5A3, SLC8A1, SLIT2, SMAD2, SMIM29, SMPX,
SMYD1, SOD2, SORBS2, SPTBN1, SRI, SRSF1, SSBP2, SSR3, SSX2IP, SUGT1, TAFA4, TAGLN, TBX20, TECRL, TGFB2, TIA1, TMED10, TMEM14B, TMEM167A, TMEM45A, TMEM65, TMEM87A, TMX4, TNIK, TNNI1,
TNNI3, TNNT2, TPM1, TPM2, TRIM2, TRIM55, TSC22D1, TTN, TUBA1A, TUBA1B, UACA, UBB, UBC, UGP2, UNC45B, UQCRC2, USP28, USP33, VCAN, VCL, VIM, VLDLR, VWDE, WNT5A, XIRP1,
XPO1, XPO4, XPR1, ZNF608, ZNF704
